Gene list: Sinomenine_NCI-H2030
Species: Homo sapiens
Database: Harmonizome dataset Tahoe Therapeutics Tahoe 100M Perturbation Atlas
Description: Sinomenine perturbation in NCI-H2030 cell line (Tahoe Therapeutics)
Set type: drug perturbation
Association: gene-drug perturbation associations by differential expression of gene following drug perturbation
Measurement: gene expression by RNA-seq

Increased expression (100):
PDE4D, PM20D1, PITPNC1, ELL2, AKAP12, SMOC1, NFAT5, DOCK4, ZSWIM6, TBC1D8, ARIH1, RICTOR, ERRFI1, KYNU, RBM39, GBE1, FNDC3B, PDLIM5, COPA, EGFR, WAC, DOCK5, KMT2C, GOLGA4, TRA2A,
ZFAND3, ATF6, ITCH, EXT1, BAIAP2L1, ROBO2, TRIO, UGCG, HERC4, MTHFD1L, PHLDB2, SETD5, CITED2, BRD2, CUX1, STAT3, NPAS2, NF1, STK17A, SMAD2, NUMB, RABGEF1, VCL, HELZ, TANC2,
IGFBP3, TTC28, ATXN1, ASH1L, RAB7A, LARP4B, BASP1, MYO1E, USP36, FMNL2, RAB1A, BZW2, HIVEP2, CSGALNACT1, USP47, DNAJC1, PDE10A, NRG1, VRK2, TAF15, BCAR3, RBM6, PYGL, ARHGAP26, ARID4B,
SPIDR, EPAS1, NDRG1, SH3KBP1, LPP, BMP6, PTPRM, DYM, ITGA2, PCNX4, KAT6B, HLA-B, UBASH3B, SIPA1L1, MRTFA, TTC3, KDM5B, SENP6, ERO1A, MAP7, UMAD1, KTN1, MYO1D, DLG1, CLIP1

Decreased expression (100):
MT2A, VIM, TMSB10, GRAMD1B, RPL23, TM4SF1, RPS27A, PTMA, FGB, HSP90AB1, TXNRD1, UBC, EEF2, FTL, HSP90AA1, ITGB1, NPM1, TOP2A, TFPI2, ENO1, HNRNPA2B1, PKM, ASPH, RPL19, POTEF,
TPM3, PDIA6, CXCL8, AP2B1, SPTBN1, EEF1G, ARL6IP1, NQO1, RPS12, PCBP2, S100A6, RPS3, XRCC5, PRKDC, DNAJC5, BIRC3, YWHAE, ETS1, LANCL1, FLNA, CALR, CALM2, RPS29, RTN4, HDGF,
HNRNPH1, MKI67, RAD21, CCT5, RPL8, HNRNPU, NAMPT, PABPC1, AHNAK, CFLAR, RPL26, HSPA8, YBX1, MYL6, MCL1, SRP14, AREG, RPL37A, RPS8, THBS1, DYNC1H1, SEMA3A, LMNA, RACK1, RPL36,
SLC38A1, SFPQ, RPL15, RPL31, RPL7, RPLP1, IFIT2, RPL5, CCT8, RHOA, IER3, SET, RPS4Y1, RPL4, CENPF, ANLN, DLGAP5, MYH9, UPP1, SYNCRIP, EIF4A1, APP, LDHB, JUN, HNRNPH3
